Organism: Homo sapiens
Source: Enrichr library LINCS L1000 Chem Pert
Set type: genes differentially expressed after treatment with a drug or compound
Resource: https://clue.io/

Up-regulated or higher (158):
CPD, ASAP2, RNF167, DPM2, HEMK1, PTGES, INHBE, EMC7, CLCNKB, ATP1A1, CTF1, GRM5, CEP76, NPTN, AMDHD2, ZNF132, CCR9, ETF1, MVB12B, FBXL12, LILRA2, NR4A2, ANKRD17, CDHR1, HDAC6,
FOXC2, GINS3, DCAF11, DICER1, HES1, BICD2, NR0B2, IL12A, CRBN, HSD17B11, WWOX, NR0B1, ATP11A, ADAMTS7, GAPDH, ITFG2, ABCA4, EN1, BCL10, PTMA, KCNA2, AP2S1, RFX1, PPP1CA, HNRNPAB,
PRPF18, ASMTL, CFH, CLDN7, ESR1, CCDC144A, AGO2, NOTCH1, MARS1, TNK2, TAF4, EDA, UBQLN2, BCL2L10, HOMER2, PKP3, MNAT1, CCL25, CLIP1, GUF1, ADCYAP1, PAX4, ILK, GPR107, ABCA6,
UTP14A, SLC27A3, ADSL, NR2F6, DMAC2, CALU, TBC1D1, KIF1B, ST3GAL6, EI24, ANK2, TCP10L3, CAPG, BCKDK, FAM153A, APEH, NR3C1, HFE, ITGB3, AKR1B1, TCF3, UBE2C, C5, ARHGAP33, BHLHE40,
PTK2B, ADH5, CCKAR, FAM149B1, STAMBP, MAP3K7, ENDOU, QKI, GPR22, FBLN1, DKC1, ARHGAP35, APOE, DTL, GYS1, CEP104, CD44, ZC3H7B, DBH, ZNF821, CENPS, ZNF83, ACO2, HNRNPDL, ATP2B3,
PNLIPRP2, EPOR, CARMIL1, PLCE1, TCP10L, ZKSCAN4, BAG3, CASP6, AFF1, UTP25, KIF5C, ATP2C1, HNF4G, ADCY2, CA4, AQP1, TJAP1, ACTG1, NABP1, H4C4, ABCA5, NOS3, PLS1, SMC1A, JPT2,
RBM15B, LAP3, BSPRY, POLD4, PHKB, MAIP1, FLJ42627, BCLAF1

Down-regulated or lower (52):
ABCF3, ACTG1, ADO, AFM, AKAP13, ALDH9A1, ALDOA, APMAP, ARMH3, BABAM2, BCL7A, BCLAF1, BGN, BNC2, BRD4, BTC, CBLB, CDC14B, CDKN1C, CHD3, CHL1, CLEC1B, CLTCL1, COPE, CRB1,
CREBBP, CYFIP2, CYP1A1, DBR1, DICER1, DNPH1, DPP4, DPY19L2P2, DYRK1B, ENPP1, EVA1B, FN1, FXR1, GNAI3, GRM1, H2BC8, HLA-DRA, KIFBP, NOP14-AS1, NTRK2, P2RY14, PFKL, RETREG2, SLC2A6, TMEM230,
ZMYM2, ZSCAN12

Gene set: CPC003 HA1E 6H-penfluridol-10.0
